# GSE232624 4 V 3 ETHANOL HUMAN

Organism: Homo sapiens
Source: Enrichr library RummaGEO DrugPerturbations 2025
Set type: genes differentially expressed after treatment with a drug or compound
Resource: https://rummageo.com/

Up-regulated or higher (193):
ABHD14B, ACKR4, ACSM3, ACTR1B, ACVR1B, ADM, AFAP1L1, AHCY, APBA2, ARHGAP29, ARHGDIA, ARMC7, ASAH2B, ATP6V0E1, B4GALT2, BAIAP2, BCAR3, BCL11B, BCL7A, BTBD6, C11orf98, C6orf47, C8orf76, CHPF2, CIMIP2B,
CLUH, COPRS, COPZ2, CPOX, CPSF1, CRTC3, CSK, CTSD, CYREN, CYSTM1, DHRS4L2, DHX37, DNAJB2, DNMBP, DNTTIP1, DYNLT4, DZIP3, EBNA1BP2, EEF1A1, EMP3, ENG, ENPP2, ERI2, ETHE1, EVI5L,
FAM20C, FARSA, FIGNL1, FPGS, FZD7, GIPC1, GOLGA7, GPR137B, HCCS, HDDC3, HTATIP2, ICAM1, IDH3G, IFI27L2, IFIT1, IFT46, IGFBP6, IL17RB, IL21R, IL33, IL7R, INPP5A, INTS12, IQCJ-SCHIP1, KAT14,
KCTD10, KIFC3, KLF2, KLHL29, KRTAP1-5, LAMA5, LAPTM4A, LDAH, LDHA, LGMN, LMF1, LOXL3, LOXL4, LY6E, MAP7, MATCAP1, MEGF6, MFAP5, MISP, MOGS, MPV17, MRPL24, MRPL37, MRPL41, MRPS2,
MXRA8, NDUFAB1, NDUFB7, NECTIN2, NFATC3, NFKBIE, NOTCH1, NOTCH2NLR, NOX5, NUBP2, NUDT4, NUFIP1, NXT1, ODAD2, PABPC4, PALB2, PARP3, PEX6, PHC2, PKMYT1, PLSCR3, PMVK, PPARD, PRDX3, PSG9,
PSMB6, QRICH1, RAB9A, RAI14, RCN3, RFC5, RHOG, RPL18, RPL36, RPL39L, RPS11, RPUSD1, RSL1D1, SF3B5, SGPP1, SHKBP1, SLBP, SLC25A5, SLC35A5, SLC39A11, SLC6A8, SOAT2, SPATA18, SPDYA, SRFBP1,
SSR3, TAGLN, TDRP, TEAD3, TFIP11, THAP10, THOC3, TIGD2, TMEM109, TMEM185A, TOE1, TOM1L2, TRIAP1, TRIM45, TRIP13, TRIP6, TRMO, TRUB1, TSPO, TTC23L, TTLL12, TUB, TXNDC5, UBL4B, USF2,
USP39, VAMP5, VARS1, VKORC1, VPS9D1, WDR5B, WDR83OS, YTHDF1, ZBTB6, ZC3H12B, ZDHHC8, ZFAND2B, ZNF211, ZNF23, ZNF280C, ZNF354A, ZNF888, ZSCAN26

Down-regulated or lower (32):
- PRRT1B (proline rich transmembrane protein 1B)
- MYLK4 (myosin light chain kinase family member 4)
- RBFOX1 (RNA binding fox-1 homolog 1)
- TENM2 (teneurin transmembrane protein 2)
- OR2I1 (olfactory receptor family 2 subfamily I member 1 (gene/pseudogene))
- QRFPR (pyroglutamylated RFamide peptide receptor)
- OR1M1 (olfactory receptor family 1 subfamily M member 1)
- SLITRK2 (SLIT and NTRK like family member 2)
- AMER3 (APC membrane recruitment protein 3)
- ST8SIA6 (ST8 alpha-N-acetyl-neuraminide alpha-2,8-sialyltransferase 6)
- BEAN1 (brain expressed associated with NEDD4 1)
- VEGFB (vascular endothelial growth factor B)
- SLC4A1 (solute carrier family 4 member 1 (Diego blood group))
- HRH4 (histamine receptor H4)
- HLA-DQB2 (major histocompatibility complex, class II, DQ beta 2)
- QTMAN (queuosine-tRNA mannosyltransferase)
- CPEB3 (cytoplasmic polyadenylation element binding protein 3)
- ANKRD7 (ankyrin repeat domain 7)
- PCGF1 (polycomb group ring finger 1)
- ALG1 (ALG1 chitobiosyldiphosphodolichol beta-mannosyltransferase)
- ASB11 (ankyrin repeat and SOCS box containing 11)
- CTRC (chymotrypsin C)
- AKNAD1 (AKNA domain containing 1)
- WDSUB1 (WD repeat, sterile alpha motif and U-box domain containing 1)
- SLC6A1 (solute carrier family 6 member 1)
- IZUMO2 (IZUMO family member 2)
- GRAMD1A (GRAM domain containing 1A)
- GDPD1 (glycerophosphodiester phosphodiesterase domain containing 1)
- IBA57 (iron-sulfur cluster assembly factor IBA57)
- ABCA6 (ATP binding cassette subfamily A member 6)
- PDE4B (phosphodiesterase 4B)
- AGAP6 (ArfGAP with GTPase domain, ankyrin repeat and PH domain 6)

Study: GSE232624
